CPC020 MCF7 24H-BRD-A76019558-10.0
Homo sapiens, Enrichr library LINCS L1000 Chem Pert

Set type: genes differentially expressed after treatment with a drug or compound
Resource: https://clue.io/

Up-regulated or higher (28):
APBB2, ENPP1, ZWILCH, ASRGL1, APMAP, USP14, TMEM230, H2BC8, CASKIN2, DNAI2, ZWINT, ATG9A, IL16, ARID4B, CCHCR1, DSG2, ZXDB, ABI2, NAXD, CREB3L1, NR0B2, HLA-DRA, CAPZA2, CDC14B, CDC40,
ATXN10, ARPC2, ADH5

Down-regulated or lower (3):
ARHGAP19 B3GNT1 HCG4B
